Organism: Homo sapiens
Source: Harmonizome dataset NIBR DRUG-seq U2OS MoA Box Gene Expression Profiles
Set type: drug perturbation
Association: gene-drug perturbation associations by differential expression of gene following drug perturbation
Measurement: gene expression by RNA-seq

Decreased expression (2):
PPP2R1A, REXO2

Gene set: AE-03-BM76_10uM
Dose=10uM, Gamma-Aminobutyric Acid targeting GABRR1 (Novartis, 119)
Link: https://pubchem.ncbi.nlm.nih.gov/compound/119
